Organism: Homo sapiens
Source: Enrichr library LINCS L1000 Chem Pert
Set type: genes differentially expressed after treatment with a drug or compound
Resource: https://clue.io/

Up-regulated or higher (124):
IKBKB, HNRNPH2, CTNNA1, ALOXE3, ST3GAL6, DGCR8, TRIM2, CHI3L1, CS, LAMA3, CALM1, GALNT3, PTBP2, BIRC2, CCL5, ANGPT2, GALC, STK10, VWA7, BABAM2, GYG2, FXYD5, EPS8L1, GADD45A, ATP6V0A2,
BLNK, ATN1, CA12, AKR1C2, CD8B, H4C4, BAP1, FCER1G, CCNA2, DMTN, GHR, ZNF593, CCNA1, HESX1, AKAP1, HERC6, GNAI3, CBLL1, DST, CGREF1, KIT, DHRS12, INPP1, CD93, TEDC2,
CYP4F11, DDX52, CFH, CUL4B, DENR, C11orf71, EVA1B, ZNF586, ASAP3, ALAS1, PRCP, P4HA2, ESRRA, DICER1, ACTC1, CAPZB, FOXO4, MELK, FAM182B, GPER1, ARL4C, SSBP2, CACNA1D, SBSPON, PHGDH,
SLC35F6, DUSP1, ADAMTS2, ABCD1, ACVRL1, CRISP1, CCNL1, PNLIPRP2, DEPDC5, CDKN2A, EHD1, CELSR3, REX1BD, ANG, CPNE6, CCDC144A, MLLT11, FAS, DNMT3L, GNAQ, APOC4, TRIB3, AP3S2, BLOC1S1, BAX,
PPIG, CEP83, CRNN, HADHB, ACTG1, APIP, MAP3K4, APOE, ARRB2, BACE2, ATP6V0E1, RETREG2, KYAT3, PLS1, KIAA0753, GBE1, AGPAT1, AKAP10, BTBD7, PIN1, PIP4K2B, FBXL14, DSG2, ISOC1

Down-regulated or lower (70):
- ZNF79 (zinc finger protein 79)
- FBXO42 (F-box protein 42)
- COL4A3 (collagen type IV alpha 3 chain)
- DAXX (death domain associated protein)
- NPRL3 (NPR3 like, GATOR1 complex subunit)
- KNG1 (kininogen 1)
- CD44 (CD44 molecule (IN blood group))
- CATSPERB (catsper channel auxiliary subunit beta)
- FHL1 (four and a half LIM domains 1)
- LOC100507619
- ZNHIT3 (zinc finger HIT-type containing 3)
- PUS7L (pseudouridine synthase 7 like)
- HFE (homeostatic iron regulator)
- TGFB1 (transforming growth factor beta 1)
- MVB12B (multivesicular body subunit 12B)
- BTN3A3 (butyrophilin subfamily 3 member A3)
- CLCNKB (chloride voltage-gated channel Kb)
- CGA (glycoprotein hormones, alpha polypeptide)
- HAVCR1 (hepatitis A virus cellular receptor 1)
- PCM1 (pericentriolar material 1)
- ZNHIT6 (zinc finger HIT-type containing 6)
- ZNF148 (zinc finger protein 148)
- SMNDC1 (survival motor neuron domain containing 1)
- DTNA (dystrobrevin alpha)
- COX7B (cytochrome c oxidase subunit 7B)
- YRDC (yrdC N6-threonylcarbamoyltransferase domain containing)
- ITIH4 (inter-alpha-trypsin inhibitor heavy chain 4)
- INPP5B (inositol polyphosphate-5-phosphatase B)
- IMPDH1 (inosine monophosphate dehydrogenase 1)
- SYT11 (synaptotagmin 11)
- DPYSL4 (dihydropyrimidinase like 4)
- BAG3 (BAG cochaperone 3)
- HINT1 (histidine triad nucleotide binding protein 1)
- ZNF783 (zinc finger protein 783)
- HUNK (hormonally up-regulated Neu-associated kinase)
- LOX (lysyl oxidase)
- GLRX3 (glutaredoxin 3)
- PLCL2 (phospholipase C like 2)
- NAV2 (neuron navigator 2)
- ZNHIT2 (zinc finger HIT-type containing 2)
- FXYD7 (FXYD domain containing ion transport regulator 7)
- ITCH (itchy E3 ubiquitin protein ligase)
- ID4 (inhibitor of DNA binding 4)
- TUBB6 (tubulin beta 6 class V)
- CDX1 (caudal type homeobox 1)
- TMEM161A (transmembrane protein 161A)
- HUS1 (HUS1 checkpoint clamp component)
- OSBPL1A (oxysterol binding protein like 1A)
- CEP57 (centrosomal protein 57)
- PMS2P5 (PMS1 homolog 2, mismatch repair system component pseudogene 5)
- PCBD1 (pterin-4 alpha-carbinolamine dehydratase 1)
- PPIA (peptidylprolyl isomerase A)
- SH3BP5 (SH3 domain binding protein 5)
- BAHCC1 (BAH domain and coiled-coil containing 1)
- DMAC2L (distal membrane arm assembly component 2 like)
- SHTN1 (shootin 1)
- ID3 (inhibitor of DNA binding 3)
- ITGA6 (integrin subunit alpha 6)
- PPFIBP2 (PPFIB scaffold protein 2)
- ZNF787 (zinc finger protein 787)
- LILRB3 (leukocyte immunoglobulin like receptor B3)
- CDC14A (cell division cycle 14A)
- CYP2A7P1 (cytochrome P450 family 2 subfamily A member 7 pseudogene 1)
- ITGA5 (integrin subunit alpha 5)
- COLQ (collagen like tail subunit of asymmetric acetylcholinesterase)
- KCND3 (potassium voltage-gated channel subfamily D member 3)
- PGGT1B (protein geranylgeranyltransferase type I subunit beta)
- NQO2 (N-ribosyldihydronicotinamide:quinone dehydrogenase 2)
- ASGR1 (asialoglycoprotein receptor 1)
- IL16 (interleukin 16)

Set: CPC008 HT29 6H-BRD-K70917163-10.0
